Organism: Homo sapiens
Source: Harmonizome dataset CM4AI KOLF21J CRISPRi Gene Perturbation Atlas
Set type: gene perturbation
Association: gene-gene perturbation associations by differential expression of gene A following perturbation of gene B
Measurement: gene expression by RNA-seq

Increased expression (226):
CDH22, NOX1, CD300LF, SMIM17, NRGN, PTPN20, PGAM4, LRIT3, DDX4, KISS1, GYPB, MSC, LDHC, MS4A4E, KY, PCDHGA3, TAS2R19, VXN, NR4A3, ARHGAP20, NOTCH2NLB, LRRC8C-DT, GPR12, DRC5, CCDC154,
ZNF662, PON1, C1QTNF9, CRB1, TSSK4, GPR52, SERPINA11, TREM2, GNLY, FGD2, CFHR3, ANKRD22, PLIN1, TAS2R13, HYAL4, DDN, PTGER4, TDRD9, LGI1, GNRH2, MUC20, TIMM8B, DIO3, SLC39A12, TNFRSF9,
NRROS, OTUD6A, XCL2, SCNN1G, NUGGC, MYOM3, SLC23A3, ARSF, SPRR1B, C16orf82, GJB3, HSFX3, ALDOB, C3AR1, MCHR2, GPR35, PNLIPRP3, FOXN4, MYPN, GC, UGT2B4, SELE, H3-5, SRARP, LHFPL7,
CIBAR2, PPDPFL, ANKRD40CL, GUCY1A1, LOC122539214, CATSPERH, FAM237B, HTR3D, ARL14EPL, ATP6V1G3, ZSWIM2, GAPDHS, TNFRSF19, TMEM276-ZFTRAF1, DMP1, RPS10, ACOT1, ZNF432, SLC22A16, GAST, C3orf80, ASIC5, OR2D3, ALG10B, S100P,
GJD2, PRRT4, RNF113B, UBL4B, TLR4, ATP6V1B1, CSF3R, HHLA2, ADAMDEC1, KLHL41, SLC6A12, MEFV, PAGE4, DRD2, PCDHGA2, PRSS2, ADGRA1, NTSR2, DRD1, HS3ST6, SLC25A52, VAX2, FNDC1, ZSCAN4, RGS8,
URAD, NUPR1, MS4A2, CTRB1, NKX6-1, IL25, OTP, CASQ2, PLA2G5, TTC24, STRC, SLC38A3, NOBOX, EGR2, MYEOV, LRRC15, HK3, PRR35, SIGLEC16, B4GALNT2, DLX3, SLC36A3, TECRL, PASD1, SPAG6,
OTOL1, CCDC83, DHRS9, RASEF, TMPRSS12, FRMPD1, GPT, NXF2, NUDT21, NR2F1, NPR3, SNTN, APOL6, PLGLB1, LST1, ACY3, THEM5, SPACA4, WFDC10A, EIF5, CLDN3, NFKBIE, TAPBPL, CLEC4G, XK,
H4C12, IPCEF1, ACVR1C, TBC1D10A, HTATIP2, PEX3, FKBP1A, NEK3, NUDT1, POLG2, PRDX6, DCTPP1, LLGL2, EML3, MAFA, RAB37, FBXO2, TMX3, BCO1, TMPRSS13, GINS2, ZCCHC8, PHF5A, WNT9B, SPIRE1,
RAB44, LDLRAD2, CACNG1, UNC50, SEC13, ZFR2, ATP7A, HDAC7, EFEMP2, NOXA1, MMP21, ACP2, ITGA9, SNAPC4, CARHSP1, ZKSCAN5, NXPH2, KDELR1, ENDOV, SUMF2, PFN1, TAX1BP1, NEK4, NUP98, SLC2A13,
ATP5PB

Decreased expression (112):
- TMEM184A (transmembrane protein 184A)
- AOAH (acyloxyacyl hydrolase)
- NLRP1 (NLR family pyrin domain containing 1)
- GCNT7 (glucosaminyl (N-acetyl) transferase family member 7)
- GCOM1 (GCOM1, MYZAP-POLR2M combined locus)
- SLC22A7 (solute carrier family 22 member 7)
- GP1BA (glycoprotein Ib platelet subunit alpha)
- TSNAX (translin associated factor X)
- CDC20B (cell division cycle 20B)
- PRR29 (proline rich 29)
- CHRNB3 (cholinergic receptor nicotinic beta 3 subunit)
- ARR3 (arrestin 3)
- WFDC11 (WAP four-disulfide core domain 11)
- WDR45B (WD repeat domain 45B)
- ADIRF (adipogenesis regulatory factor)
- NFAT5 (nuclear factor of activated T cells 5)
- KIAA0825 (KIAA0825)
- CDKAL1 (CDKAL1 threonylcarbamoyladenosine tRNA methylthiotransferase)
- OLFML2A (olfactomedin like 2A)
- AHSG (alpha 2-HS glycoprotein)
- STK31 (serine/threonine kinase 31)
- GHRH (growth hormone releasing hormone)
- NOX3 (NADPH oxidase 3)
- BHMT2 (betaine--homocysteine S-methyltransferase 2)
- BTN1A1 (butyrophilin subfamily 1 member A1)
- CIROZ (ciliated left-right organizer protein containing ZP-N domains)
- NR1H2 (nuclear receptor subfamily 1 group H member 2)
- EIF2AK4 (eukaryotic translation initiation factor 2 alpha kinase 4)
- OR10AG1 (olfactory receptor family 10 subfamily AG member 1)
- CYP2C8 (cytochrome P450 family 2 subfamily C member 8)
- PLEKHA8 (pleckstrin homology domain containing A8)
- ELOA2 (elongin A2)
- ADAMTSL4-AS2 (ADAMTSL4 antisense RNA 2)
- AADACL3 (arylacetamide deacetylase like 3)
- B3GAT1 (beta-1,3-glucuronyltransferase 1)
- NRIP2 (nuclear receptor interacting protein 2)
- PLEKHM3 (pleckstrin homology domain containing M3)
- MAGED4 (MAGE family member D4)
- TMEM217 (transmembrane protein 217)
- LRRC10B (leucine rich repeat containing 10B)
- COX6A2 (cytochrome c oxidase subunit 6A2)
- C22orf42 (chromosome 22 open reading frame 42)
- PLEKHN1 (pleckstrin homology domain containing N1)
- TLL1 (tolloid like 1)
- CALML4 (calmodulin like 4)
- WDR62 (WD repeat domain 62)
- ATAD5 (ATPase family AAA domain containing 5)
- GAP43 (growth associated protein 43)
- CD247 (CD247 molecule)
- ZNF547 (zinc finger protein 547)
- HES3 (hes family bHLH transcription factor 3)
- SHISAL2A (shisa like 2A)
- CD200R1 (CD200 receptor 1)
- MPPED2 (metallophosphoesterase domain containing 2)
- MAOA (monoamine oxidase A)
- ITGB1BP1 (integrin subunit beta 1 binding protein 1)
- MARCHF3 (membrane associated ring-CH-type finger 3)
- SLC17A7 (solute carrier family 17 member 7)
- WIPF2 (WAS/WASL interacting protein family member 2)
- FANCA (FA complementation group A)
- PLB1 (phospholipase B1)
- DIAPH2 (diaphanous related formin 2)
- VAMP4 (vesicle associated membrane protein 4)
- ANG (angiogenin)
- STAC2 (SH3 and cysteine rich domain 2)
- ZNF723 (zinc finger protein 723)
- A4GALT (alpha 1,4-galactosyltransferase (P1PK blood group))
- IFT54 (intraflagellar transport 54)
- PLEKHA7 (pleckstrin homology domain containing A7)
- TRIM11 (tripartite motif containing 11)
- TPM1 (tropomyosin 1)
- EFCAB7 (EF-hand calcium binding domain 7)
- HAUS4 (HAUS augmin like complex subunit 4)
- MACF1 (microtubule actin crosslinking factor 1)
- DHDDS (dehydrodolichyl diphosphate synthase subunit)
- SATB2 (SATB homeobox 2)
- NACAD (NAC alpha domain containing)
- ZFPL1 (zinc finger protein like 1)
- ZNF790 (zinc finger protein 790)
- FSCN3 (fascin actin-bundling protein 3)
- SERPINI1 (serpin family I member 1)
- CTSA (cathepsin A)
- ZNF875 (zinc finger protein 875)
- TRDMT1 (tRNA aspartic acid methyltransferase 1)
- HOMEZ (homeobox and leucine zipper encoding)
- OPHN1 (oligophrenin 1)
- HABP4 (hyaluronan binding protein 4)
- CLYBL (citramalyl-CoA lyase)
- TOP1MT (DNA topoisomerase I mitochondrial)
- RBFOX2 (RNA binding fox-1 homolog 2)
- PDE3B (phosphodiesterase 3B)
- ENTREP3 (endosomal transmembrane epsin interactor 3)
- FGF2 (fibroblast growth factor 2)
- TNMD (tenomodulin)
- C17orf114 (chromosome 17 open reading frame 114)
- RUNDC3A (RUN domain containing 3A)
- MLPH (melanophilin)
- SIRT1 (sirtuin 1)
- ZNF713 (zinc finger protein 713)
- SLC35F5 (solute carrier family 35 member F5)
- LBP (lipopolysaccharide binding protein)
- MTNAP1 (mitochondrial nucleoid associated protein 1)
- AHCTF1 (AT-hook containing transcription factor 1)
- ZNF284 (zinc finger protein 284)
- MDM2 (MDM2 proto-oncogene)
- ARHGEF2 (Rho/Rac guanine nucleotide exchange factor 2)
- FKBP9 (FKBP prolyl isomerase 9)
- METTL2B (methyltransferase 2B, tRNA N3-cytidine)
- ERCC8 (ERCC excision repair 8, CSA ubiquitin ligase complex subunit)
- VAMP8 (vesicle associated membrane protein 8)
- MAGI1 (membrane associated guanylate kinase, WW and PDZ domain containing 1)
- RBCK1 (RANBP2-type and C3HC4-type zinc finger containing 1)

Gene set: STK11
serine/threonine kinase 11. This gene, which encodes a member of the serine/threonine kinase family, regulates cell polarity and functions as a tumor suppressor. Mutations in this gene have been associated with Peutz-Jeghers syndrome, an autosomal dominant disorder characterized by the growth of polyps in the gastrointestinal tract, pigmented macules on the skin and mouth, and other neoplasms. Alternate transcriptional splice variants of this gene have been observed but have not been thoroughly characterized. [provided by RefSeq, Jul 2008] (NCBI Entrez Gene Database, 6794)
